NR1I3 KNOCKIN MOUSE GSE40120 CREEDSID GENE 3068 UP
Mus musculus (genes given as human orthologs), ChEA3 benchmark signatures

Content: genes that go up after a single transcription factor is knocked out, knocked down or overexpressed (GEO study)

Genes (247):
AASS, ABCC6, ABCD2, ABHD1, ABLIM1, ACSL4, ACTC1, ADI1, ADSS1, AGL, AHCTF1, AK4, ALCAM, ALDH1B1, AP4S1, APCS, APOA4, AQP4, ARHGAP5, ARHGAP6, ASIC5, ATAD2B, ATP11A, B3GALNT1, BCL6,
BHLHE40, BTG2, CACYBP, CBFB, CCN2, CCNB1IP1, CD207, CD5, CDH1, CFAP20, CFH, CFHR2, CHAC2, CNBP, CNEP1R1, COX20, CRYL1, CSTF2T, CTF1, CTH, CTSE, CTSF, DACT1, DBT, DDX17,
DERL3, DHX15, DIDO1, DNAJB9, DNAJC7, DOP1B, DPYD, DSP, DSTN, DUSP1, DUSP6, DYNLL1, EEF1A2, EEF1E1, ELL2, ENAM, ENPEP, ERO1A, ESM1, F11R, FAHD1, FAM32A, FASTKD1, FIGLA, FMR1NB,
GABPA, GABRB1, GAS2, GCK, GCLC, GCSH, GDPD3, GGA2, GPAT4, GPR155, GREM2, GTPBP4, H4C2, H4C3, HAMP, HERPUD1, HIGD1C, HNMT, HNRNPR, HS6ST3, HSD3B2, HSP90AA1, HSP90B1, HSPA4L, HSPB1,
HSPE1, HSPH1, IAH1, ID1, ID3, INMT, INSIG2, ITIH3, IVNS1ABP, KANK2, KAT6A, KDM2B, KMT2E, KRT8, KTN1, L3HYPDH, LENG1, LGALS4, LRRC58, LYPLAL1, LYRM2, MALAT1, MAN2A1, MAP2K6, MARCO,
MGST3, MMD2, MOCS1, MOXD1, MPO, MRPL50, MT3, MTFP1, MTRR, NAT8, NDUFV1, NMRK1, NNT, NOCT, NOLC1, NR0B2, NREP, NRG4, NRP1, NUCB2, NUDT19, NUP153, NUP160, OBP2A, OCEL1,
ODC1, OGA, ONECUT1, OTUD7B, P2RY1, PACRGL, PAICS, PAIP2, PARP16, PDCD4, PDE12, PEX26, PIGR, PKD2, PLA2G6, PLEKHB1, PM20D1, POLG2, POLR2H, POP4, PPIF, PRG4, PSPH, PUS7, QPCT,
RANBP2, RBMXL1, RCSD1, REV1, RGS4, RGS5, RHOJ, RIDA, RLF, RNF103, RPL13A, RPL31, RRS1, RTN4, S100A8, S100A9, S1PR5, SAMD8, SCPEP1, SDC1, SDF2L1, SDS, SDSL, SEC14L4, SERPINA6,
SFXN1, SLC16A7, SLC25A51, SLC3A1, SLC45A3, SLC7A2, SMAD7, SNHG8, SNRPD1, SNX17, SPTSSA, SREBF1, SSBP3, STARD7, STRN3, SULT1D1P, TAGLN, TARDBP, TENT5C, TFAM, TFB2M, TIMM10, TK1, TMEM150A, TMEM60,
TOB1, TOB2, TRA2B, TSC22D3, TSPAN12, TSTD1, TUBA1B, TUBA4A, TXLNG, UBC, UPP2, UTY, WBP11, WDR82, WFDC2, XBP1, XDH, ZBTB18, ZBTB20, ZFHX4, ZPR1, ZRANB2
